# ZNF684

Organism: Homo sapiens
Source: CM4AI KOLF21J CRISPRi Gene Perturbation Atlas, Harmonizome

Up-regulated genes (257):
ACSM2A, ACTL10, ADAM18, ADGRB3, ADH1A, ADO, ADRA1B, AHCTF1, AIFM2, AKNAD1, ALDH3A1, ALDOB, ANKRD30BL, AOC1, APBB1IP, ARHGEF40, ARL5C, AVP, AWAT2, B3GNT3, B3GNT8, BPIFC, C15orf62, C6, C7orf33,
CARD9, CARNS1, CATSPERD, CCDC171, CCL27, CCN6, CCNF, CCNI, CD274, CD86, CDHR1, CDON, CENPX, CFHR4, CH25H, CHI3L2, CHIT1, CLCNKA, CLEC14A, CLPSL1, COBLL1, COX14, CRYBB3, CYP26B1, DCT,
DERPC, DKK4, DNAJC5B, DSG3, DYTN, EGFLAM, EIF2B4, EIF3CL, ELF4, ELOVL3, EOMES, EPB42, EPO, EVPLL, EXOC5, EZHIP, F13B, FAM162B, FAM90A12, FBLN5, FBXL8, FBXO40, FBXO47, FDXACB1, FOXA1,
FOXG1, FOXR1, FSCN2, GALR3, GAPDH, GARIN1A, GARNL3, GATA6, GDNF, GDPD3, GFI1B, GIMAP5, GNAT3, GOLGA6C, GOLGA8T, GREB1L, GSC, H4C12, HEMGN, HHATL, HLA-DPA1, HPR, HRH3, HS3ST6, HSF5,
HSPA6, HTRA4, HUS1B, IFNL4, IGSF1, IKBKB, IKZF1, IL23R, IL25, IMPG1, ISL2, IZUMO3, JAG2, JAK3, KAZALD1, KCNE2, KCNK3, KCNV1, KIF5A, KLF9, KRT20, KRTAP5-10, LARP1, LENEP, LIN7B,
LOC107986837, LOXL3, LRRC70, LRRTM2, LZTR1, MAB21L1, MCHR2, MCM3AP, MCRIP2, MEOX1, MGAT2, MIB1, MIEF1, MMP28, MMP3, MOBP, MRAP, MROH2B, MSRB2, MST1, MUC17, NDST4, NFILZ, NNMT, NPFFR1,
NPIPB8, NUBPL, NUDT18, NUP205, NUTM2B, OASL, OCSTAMP, OPN5, OR51D1, OR56B2, ORM2, OSR2, OVOL3, OXGR1, P2RX6, PANX1, PCDH19, PCDHA1, PCDHGB6, PGAM2, PKP4, PNLIPRP3, PNOC, PNPLA1, PODN,
POTEF, PRSS36, PTP4A1, PYCR2, RAB7B, RAP1B, RASAL3, RBP4, REN, RFX6, RHOBTB3, RNASE11, RNF17, RPA3, RPEL1, RPL41, RPLP1, RPS23, RRS1, RSPH10B, RSPO2, SARAF, SARDH, SCEL, SCML1,
SDR39U1, SELL, SELP, SH3BGRL3, SIAH3, SIM2, SLC25A47, SLC2A5, SLC43A2, SLC51B, SLC6A4, SNRNP27, SNX4, SNX7, SP6, SPAAR, SPATA22, SPDYE10, SPTSSA, STMN4, SYN1, TAS1R1, TBC1D3B, TBX5, TEX36,
THBS4, TIGD3, TIGIT, TLR8, TMEM176B, TMEM191B, TMEM52B, TMIGD2, TNFSF15, TNNI1, TRIM29, TRIM31, TSHZ1, TSPAN19, TUB, TXNDC16, UBE2QL1, UBE2U, UGT2A1, UROC1, USP30, VWA3B, WBP1, WFDC5, WNT16,
ZBED8L, ZC3H11D, ZFAND2B, ZNF579, ZNF668, ZSCAN5B, ZSWIM1
